Organism: Homo sapiens
Source: Harmonizome dataset Tahoe Therapeutics Tahoe 100M Perturbation Atlas
Set type: drug perturbation
Association: gene-drug perturbation associations by differential expression of gene following drug perturbation
Measurement: gene expression by RNA-seq

Increased expression (100):
HSP90AB1, RRM2, FXR1, INTS6, HSP90AA1, WWOX, ZSWIM6, EZH2, CCNL1, MYH9, ZBTB20, PCM1, EIF4A2, RPS4X, EEF2, EPHA6, ZFYVE16, HELLS, FLNA, RB1CC1, MGAT4C, PHF3, TNRC18, LUC7L3, CPOX,
NEGR1, RAPGEF6, CCDC88A, AKAP9, YAP1, ZNF292, RICTOR, ASCC3, SMCHD1, ZNF638, BRD2, IFT80, NFIB, TRA2B, GABARAPL1, NALF1, NCAPG2, WNK1, HNRNPH1, PIK3R3, DSCAM, NR4A3, FLNB, DDX5, OXR1,
PRRC2A, BTAF1, IPMK, PEG10, POLK, MMS22L, APLP2, HUWE1, KMT2E, WDR26, DENND5A, NKTR, WASL, MSH6, SFTPA2, DDB2, SMC6, CLSPN, NR4A2, ZC3H12B, PAXBP1, ARHGAP12, ZBTB44, RAD51B, SPECC1,
HELZ, VPS13C, CNRIP1, UBR4, POU2F1, CCDC14, OGA, KDM5A, PLEC, PSME4, CRISPLD1, HIVEP3, YBX3, MACROD2, STYK1, STRN, CEP70, LRP6, FBXO38, UACA, NCKAP1, LGALS12, PRELID2, PPM1L, PER1

Decreased expression (100):
VIM, SEMA3A, GAPDH, NLGN1, PTMA, SMURF2, MMP12, SERPINB2, SCD, ACTG1, HSP90B1, ALDH1A1, EHBP1, RASAL2, DCBLD2, PITPNC1, TMSB10, NR5A2, DPYD, SEMA3C, TMEM41B, CUBN, SLC38A1, SRGAP1, USP34,
STARD4, ASPH, KPNB1, BCHE, RPL35A, DLC1, NHSL1, IFIH1, CLDN1, ENO1, NAP1L1, JMJD1C, RERE, RPS8, ITGBL1, HSPA5, CMIP, LRRTM4, MACF1, ANXA1, FTL, ZNF804A, MKI67, S100A6, CALR,
RAB7A, PCDH7, TM4SF1, NAV3, TAS2R14, LMO7, EIF4G3, PDE4D, TPM4, TFPI, CSNK1A1, EDARADD, HSPA9, RPS29, VMP1, TPT1, SLC38A2, RPL37A, RPS27A, AKAP12, MYL12A, NEBL, RPS13, CARD16, CRIM1,
CUX1, ROBO2, EGR1, CELF2, MYL12B, MAP4, CANX, RAB1A, MSRB3, TUBA1B, NF1, LDHA, BIRC3, RPL37, TGM2, RSRC1, HSPB1, PGK1, RPS3, VDAC1, S100A10, CMSS1, TMEM123, PA2G4, KCNQ5

Gene list: Sodium Salicylate_A-427
Sodium Salicylate perturbation in A-427 cell line (Tahoe Therapeutics)
